Organism: Homo sapiens
Source: Enrichr library LINCS L1000 Chem Pert Consensus Sigs
Set type: genes differentially expressed after treatment with a drug or compound
Resource: https://maayanlab.cloud/sigcom-lincs/#/Download

Up-regulated or higher (245):
ABCA3, ACE2, ADAT1, AEBP1, AGAP1, AKR1C1, AKR1C2, ALDH1A2, AMDHD2, AP1S1, APOA2, APOB, ARHGEF2, ASAP2, ASPN, ASRGL1, ATP6V1G1, ATXN1, AUTS2, BATF3, BCAS3, BMP6, BPHL, BRD2, C1QTNF3,
CASP2, CAST, CCDC86, CCL13, CCN3, CD44, CD7, CD84, CD93, CDC45, CDSN, CENPU, CEP350, CHI3L2, CHMP4A, CHMP6, CHST1, CIAO3, CLCA1, CLDN3, CLDN4, CLDN8, CLIC2, CLIC3, CLTC,
COCH, COG7, COL11A1, COL9A3, COMP, CRYM, CSGALNACT1, CSNK2B, CYCS, CYP1B1, CYP46A1, DDX42, DEGS1, DEK, DIO1, DIO2, DNAJB1, DNAJC22, DPP4, DSP, E2F2, EIF3E, EIF3G, EIF4A3, ELOVL5,
EMP2, ENC1, ENO2, EPB41L3, EPCAM, EPHA4, ERG, EXOSC4, FABP6, FAR2, FBP1, FGF13, FIS1, FOLR1, FOSB, FOXC1, FRY, FZD4, G3BP1, GAPDH, GATA3, GIMAP6, GMPS, GPRC5A, HIP1R,
HLA-DQA1, HMOX1, HNMT, HSP90B1, HSPA1A, HSPA6, HSPA8, HSPD1, HSPH1, ID3, IFRD2, IKZF1, IL17RB, IL6, IL7R, INHBA, INPP4B, ITGA4, ITM2A, JMJD6, JUN, JUNB, JUP, KLF2, KLF9,
KMO, KPNA2, KRT19, LAMP3, LCP2, LDLRAD4, LGR5, LIMCH1, LOX, LRRC15, LYN, MAFB, MAMLD1, MAPKAPK5, MCAM, MCM6, MDH2, MELK, MGAT4A, MGMT, MGP, MMP13, MMP9, MTMR14, MXRA7,
MYH10, NARF, NMRK1, NOTCH3, NOX4, NQO2, NR1D2, NUAK1, NUP85, NUSAP1, NVL, OAT, OXA1L, PAPSS2, PCOLCE2, PDE3B, PDPK1, PFKP, PHLDA2, PIP, PLXNA2, PMP22, PRDX2, PRKCH, PRKCQ,
PSMA5, PTGER4, PTGES3, PTGS2, PTPRD, PUS7, PWP1, QPCT, RASGRP1, RBM34, RCAN1, RFC5, RGS16, RPL10, S100A10, S100A11, S100A7, SAP30BP, SATB2, SEC13, SELENOW, SERPINA1, SERPINF1, SFN, SH3YL1,
SLC1A1, SLC20A1, SLC27A2, SLC5A6, SLC7A7, SLCO4C1, SMARCA2, SMYD2, SOX11, SPAG4, SPINT1, STC1, STK10, SYTL2, TEX10, TGFA, TGFBI, THBD, TLK2, TMEM268, TMSB15A, TNFAIP6, TNFRSF11B, TNFRSF12A, TNFRSF21,
TOMM20, TOX3, TRIB2, TSEN2, TSPYL5, TUBD1, TULP3, TXNDC9, UCP2, UFD1, USP13, UTP18, VAMP8, VANGL1, VAV3, WBP11, XYLT1, YPEL1, ZIC1, ZNF365

Down-regulated or lower (245):
DHRS3, CXCL13, ZFP36L1, HPGD, FKBP2, BCL6, IGF1, NRCAM, ZNF185, PRSS23, TNS3, ZBED2, PARP1, DLD, C3, CA2, RETREG3, HMGN3, PPBP, CRNN, BANK1, TMEM176B, CEACAM7, ZNF83, CYP2C18,
CHGB, FBLN1, RPS27L, LPCAT4, PRSS3, RARRES1, APOC1, MS4A1, AMIGO2, SIRT3, ETS1, GTPBP8, TGFB1I1, MME, MBOAT7, PGD, APOL1, SSR1, SERPINA5, CDK6, RAB4A, BASP1, BCHE, HBB, MYCBP,
TMEM14A, BEX1, CHI3L1, GSTM3, ILK, SCNN1A, TSPAN5, INHBB, TAGLN, ACACA, CCNL2, TMPRSS11D, KRT13, GCNT3, NR2F6, RPS4Y1, BAALC, NEK9, FKBP11, FEZ2, KDM6A, SYNPO, SLC35E2B, KIAA0232, KLK10,
PITX1, PBX1, GBP1, CHPT1, PLTP, CHL1, ABCD3, DNAJA3, LIPA, MAOA, TMT1A, IFITM3, LGALS4, ADGRG2, PPP1R3C, SNX1, ERLIN2, BTBD3, IGFBP4, MAPK13, LXN, ZNF415, RRBP1, CKB, ANXA10,
LTB, PIM1, NPTX2, GREB1, DNAJC12, BST2, ATP10B, MT1M, LSM5, CFH, VNN1, ASCC3, CD52, MFAP2, PLAC8, TSC22D1, LST1, SRI, FBN2, C1S, RBPMS, CPE, LAMC1, TBL1X, CFD,
SCARB2, LASP1, DVL1, RGS13, TFF2, RHCG, FBXL7, HSPB6, SELENOP, GPX2, KPNA4, BAG4, HOXA5, CPA3, PEG3, FCGRT, MATN2, NID1, CDC7, ACAT1, SERPING1, CRP, LGR4, IL6ST, HACD3,
KCTD14, CLDN1, MEIS1, PTGDS, PLSCR4, C7, NOVA1, MSLN, FUBP1, DLK1, COX16, OLFML3, MUC5AC, SUB1, DPYSL3, DBI, PIP4K2B, MAOB, SST, GLUL, POLR2L, LGALS3BP, SPINK1, POU2AF1, RBP1,
TRAM1, PEG10, HLA-DMA, CLC, CDKN2A, GBP2, FERMT2, SLC16A1, PTX3, TM2D1, UPK1B, MAGEA6, BLNK, HSD17B2, MKNK2, AURKB, PLAAT4, CD36, SIK1, TRIM22, COXFA4, MRPS16, KLK11, PRSS21, SDF4,
CDC42EP4, SELENBP1, NCAM1, ADAM28, FKBP1B, CLU, CCNA1, MAGEA3, CA12, SERPINB3, CYP4B1, MYL9, TFF1, SPINK2, FTH1, TCIRG1, C1R, HOPX, ADD3, FGL1, NDUFA3, TNPO1, SULT1C2, ALDH3A2, PSAT1,
GPX1, NADK, NLRP2, PTHLH, MSN, SESN1, GATM, FOXO1, IFITM2, IFITM1, S100P, AREG, RAB13, STS, TNNT1, TMBIM1, IL1RAP, BIN1, LPIN1, ZSCAN18

Set: Sphingosine
